Set: Poly Adp-Ribosyl Ation Ctcf-Chromatin GSE102237 1
Species: Homo sapiens
Database: Enrichr library RNAseq Automatic GEO Signatures Human
Study: GSE102237
Set type: genes differentially expressed between conditions of a GEO RNA-seq study

Up-regulated or higher (250):
CARD16, PRDX5, RPS9, CPPED1, CRABP2, H2BC8, NDUFC1, RP11-73M18.2, RPL30, RPL35, PINK1, METRNL, CSTA, UBTD1, RPS2, RPS16, RPL27A, MYL6B, COA8, AC012314.5, CYSRT1, CHMP2A, S100A9, COMMD6, COXFA4L3,
NDUFA2, CDC42EP5, OST4, RPL18A, RAB25, RPS28P7, SMDT1, UQCRB, PPDPF, S100A13, IFI27L2, SLIRP, APOBEC3B, KHDC1L, CDC20, DOK4, CHCHD5, RPL39, HEBP2, RRAS, ABTB2, MRPL52, PMAIP1, ATP5F1E, LCN2,
NDUFAF3, AC012314.4, NOSIP, RPS29, CORO1B, SLC25A6, BLOC1S1, UBAP1, RAB33A, ELOB, CKS2, PSMB6, NOP53, BID, STARD10, NCF2, WFDC3, RAB13, OAT, LAMTOR5, SWI5, PFDN5, POLR2J, ROMO1, FKBP8,
AC004231.7, RPS8, CST6, CDKN2A, PRR13, AURKAIP1, UBL7, COX17, UBALD2, S100P, KRT8, PPP2R5B, RPS2P55, SAA2, RPL29, BIK, PIN4, WIPI1, RPS18, GOLGA5, HSD17B2, SYF2, RPL12, TPM2, RPS19BP1,
S100A7, TMEM141, MRPL33, AC012314.3, ATP5ME, SERF2, NDUFA3, PIMREG, ATOX1, NDUFB3, RPLP1, SMOX, NEDD8, DUSP8, MGLL, MAP1LC3B, GAST, RPS27, CIAO2B, RPL36, FAM50A, TSC22D4, GGT1, IL32, HSPE1-MOB4,
IL23A, UQCR10, TEN1, RPL37, LRRC75A, PPP1R7, KRT34, CHMP4B, RPS15, RPS15A, RPS11, AC012314.1, AC012314.6, UBL5, MAP3K11, SPANXB1, S100A6, ISG15, UPK2, HSD11B1, ATP5PD, VGLL3, CDA, RPS12, PKIB,
LAMTOR2, AKR1B1, MRPS15, NDUFB8, IL1B, RPLP2, RPS28, CCL20, UBE2S, HBEGF, RPS19, ATP6V1F, NDUFA1, S100A12, MIEN1, TSPO, CCDC124, CAPG, UXT, DTNA, CRCT1, DAPP1, CDC42EP1, POLD4, TOMM7,
CSGALNACT1, MGARP, RPL38, RPL31, CDKN3, WDR45, GPS2, RPL36A, MRPL53, CCDC69, CHMP5, IGBP1, BOLA2B, RPLP0, TAF12, FTH1, NDUFB1, QPCT, CAMTA1, RPS2P5, RPS20, GPX4, TAF10, HEPHL1, IL36G,
BBLN, NMU, PHLDA3, TMEM160, STX3, CH17-264B6.3, ATP5MK, AC024592.12, RPL39L, AVPI1, PFDN4, GPX1, AC012314.2, TNIP1, COPE, NDUFS5, KLC3, TAGLN, RGS10, ATP5IF1, KRT81, PDZK1IP1, FNDC4, PFDN6, AK1,
KYNU, MZT2B, ZFAND3, RPL13, RPL37A, RPL17, HSH2D, UBXN1, TPT1P5, RPL13A, VAMP8, SNF8, PLCD3, S100A8, MVP, WFDC2, RPL28, SELENOH, GTF2H5, ZNF511-PRAP1, MRPS24, RPS27L, TMSB10, LGALS1, NDUFB7

Down-regulated or lower (250):
ADAT2, ADCY3, ADGRA3, ADGRG6, AHSA2P, AKAP1, AKAP11, ALG10B, ALG9, AMER1, ANGEL1, AREL1, ARGLU1, ARHGEF11, ARID1A, ARL6IP1, ASIC1, ATP10D, ATP11C, ATP1B1, BARD1, BDKRB2, C6orf141, CA12, CCDC14,
CCNF, CCNL2, CCNT1, CDK1, CDS2, CELF1, CH17-264B6.4, CLK2, CLUHP3, COL4A5, COL4A6, CREBZF, CRTAP, CRY2, DCAF16, DCP1B, DDX17, DGCR8, DHODH, DIPK2A, DLX1, DPAGT1, DPY19L1, DPY19L3, DST,
DYNC2H1, E2F5, EDEM3, EEF2K, EFNA5, EGFR, EIF2AK3, ELMOD2, ELOVL5, ELOVL6, EMC1, EOGT, EPB41L4A, ERLIN1, ERLIN2, ESYT1, EXTL2, FAM156A, FAT2, FBXO46, FITM2, FLVCR1, FZD6, GALNT18, GALNT2,
GALNT7, GATD1, GIGYF1, GJA1, GJC1, GOLGA2P7, GOLGA8B, GPR180, GPR63, GTPBP3, HELLS, HS2ST1, HS6ST2, IGF1R, IGSF9, IL17RA, IVNS1ABP, JAG2, KCNK6, KDM5B, KDSR, KLF7, KLHL23, LAPTM4B, LEMD3,
LENG8, LLNLF-173C4.1, LNPEP, LPCAT3, LRIG3, LRP4, LRP6, LRP8, LRRC14, LTB4R, LTB4R2, LY6G5B, MANEA, MARCHF6, MARS2, MAT2A, MBTPS2, MDM4, MDN1, MFSD2A, MIDEAS, MINPP1, MOGS, MSANTD2, MTR,
MYORG, NBPF8, NCSTN, NDC1, NEU3, NEURL1B, NIPAL4, NR2C2, NRM, NSUN5P1, NUP155, P4HA1, PABPC1L, PASK, PEX11B, PGAP4, PHTF2, PIGM, PIGU, PIK3R4, PLA2G4A, PLCXD1, PNN, POGLUT2, POGZ,
POLD3, PPARGC1B, PPT1, PRPF38B, PRSS53, PTGFRN, PTK7, PYGO2, QSOX2, RBL1, RBM23, RBM5, RGL4, RHBDF1, RNF139, RNF43, ROBO1, RP11-486B10.4, RP11-488L18.4, RTL10, SASS6, SCAMP2, SELENOI, SEMA4C, SEMA4F,
SEMA5A, SFRP1, SFT2D2, SGPL1, SIK1, SLC10A7, SLC12A2, SLC15A4, SLC16A1, SLC16A7, SLC19A2, SLC23A2, SLC27A3, SLC29A1, SLC30A1, SLC30A7, SLC35A1, SLC35H1, SLC37A4, SLC38A2, SLC39A10, SLC4A7, SLC5A3, SLC5A6, SLC6A15,
SLC6A6, SMARCAD1, SMPD3, SORL1, SP1, SPIN4, STEAP2, STIM2, STOM, STT3B, TAP2, TAS2R20, TCTN3, TFAP2A, THBD, TLL1, TMEM109, TMEM164, TMEM168, TMEM33, TMEM41B, TMEM67, TMEM97, TMTC3, TMX3,
TOP2A, TOPBP1, TP63, TPBG, TRAM2, TRIM13, TTC14, UBE4A, UGGT1, VEGFA, VPS13A, WASH5P, WDFY2, WDR35, WDR6, WDR91, WEE1, XPR1, XYLT2, YTHDC2, ZBED5, ZDHHC23, ZNF121, ZNF337, ZNRF3
